Organism: Mus musculus
Source: Enrichr library RNAseq Automatic GEO Signatures Mouse
Set type: genes differentially expressed between conditions of a GEO RNA-seq study

Up-regulated or higher (250):
Man1a, Nfia, Calb1, Stx16, Trp53inp1, Fabp4, Cacng4, Sla2, Nbdy, Hnrnpa0, mt-Nd5, Psma2, Setx, Gm8258, Tbxas1, Scn3a, Cox7c-ps1, Usp2, Rps21, Noct, Sult1a1, Pwwp3b, Med28, Phb2, ADSS,
Btbd3, Nipa1, Dnah14, Ccnc, Ndrg2, S1pr1, Rbms3, Commd5, Pfkfb3, Nutf2, Cox6c, Casd1, Veph1, Arl5b, Rac1, Rnf128, Hnrnpa3, Adam10, Ppargc1a, Znrf1, Rbbp8, Atp5pb, Tomm22, Ptp4a1, Me3,
Arglu1, Nostrin, Pde4d, Asb9, Eif3m, Gpr155, Mfap1b, Eif1b, Rcsd1, Arhgef26, Psmc6, Ralbp1, P2ry1, Atp5me, Fyttd1, Lig4, BC005537, Nfib, Sox4, Gm13456, Zfp458, Mpc1, Syn3, Prkra, Atxn3,
Hykk, Onecut1, Dnajc21, Pop4, Usp46, Klf13, Wnk3, Fam133b, Ranbp6, Tm2d3, Upf2, Sdc2, Nutf2-ps1, Gabarapl2, Ulk4, Sft2d3, Sfxn1, Trit1, Top1, Prodh, 5330438D12Rik, Rmnd5a, Chuk, Cnga1, Ndufc2,
Rb1cc1, BC003331, Gm13341, Tm4sf4, Galnt4, Adh5, Zbtb35, Klf9, Apol7a, Smco1, Abca8a, Cmtr2, Gm14443, Mrpl18, Mpg, Gpcpd1, Slc4a1ap, Rad23b, Tbca, Gimap6, Rpp14, Aard, Arid5b, Oat, Usp51,
Commd1, Cyp2j6, Aldh7a1, Ppp4r3a, Wdr53, Dcun1d5, Phf11c, Uqcrc2, Septin2, Pcmtd2, Hnrnpu, Nkap, Lims1, Haus2, mt-Nd4, AW822252, Stk24, Nae1, Acap2, Rad9b, Klk1b22, Ube2n, mt-Nd3, Mob3b, Gm21596,
Lyve1, Ca8, Osmr, Rpl34, Chpt1, Arhgap5, Wasl, Cnnm3, Uqcrfs1, Micos10, Dars1, Nucks1, Mkks, AU019823, Slc6a2, Iqgap2, Sord, Tmsb4x, Eif2s1, Cav1, Marchf6, Snrpb2, Higd1a, Gm7658, C77370,
Atp1a1, Dram2, Gm13136, Ogfrl1, Mrps14, Uri1, Gtf2a2, Map2k4, Rgs2, Sarnp, Grip2, Myo1e, Fkbp5, Peli1, Fem1c, Ahcyl, Slc43a3, Psma3, Selenbp1, Itm2b, Secisbp2l, 1700028B04Rik, Arf6, Cadm1, Man1a2,
Ssb, Dnttip2, Slc66a2, Sec62, Ankrd46, Fmo2, Zfp85, Cep290, Tmtc3, Sephs2, Nr2f2, Atxn7l3b, Rnaset2b, Pex11a, Cnot2, Nxt2, Il1rap, Xiap, Alpk1, Zfand6, Tra2b, Rasgef1b, C330018D20Rik, Pla2g4b, Thbs1,
Cpeb2, Sult1d1, Fam13a, Gls2, Hnrnph1, Slc26a8, Rock1, Eif5, Gm10689, Ppp4r3b, Dcn, Zfp58, Krcc1, Saxo6, mt-Nd6, Tmem135, Nudt4, Ola1, Fxr1, Btf3, Coa5, Zbed6, Lzic, Tsc22d3, Myo1b

Down-regulated or lower (250):
Abca2, Abca7, Abcc8, Abcd1, Aco2, Adamtsl2, AI846148, Ak1, Aloxe3, Ampd2, Ank2, Anks1, Ap2a1, Ap3d1, Apbb1, Arhgef16, Arid5a, Asic1, Atn1, Atp6v0b, Atp6v0c, Atp9a, B4galt2, Baiap3, Bcar1,
Bcorl1, Bet1l, Blcap, Brsk2, Bsg, Bsn, Btbd17, C2cd4b, Cabin1, Carmil3, Casr, Ccdc92, Cd79a, Cdh4, Cdhr1, Cep164, Cep170b, Chd3, Chga, Chrm3, Clasrp, Clic1, Clstn1, Coro2b, Cotl1,
Crb3, Csmd2, Ctif, Cul7, Dact2, Ddx41, Dennd3, Dhx38, Dmpk, Dnajc16, Dnm2, Eeig1, Emc10, Emilin1, Erich3, Esyt1, Ewsr1, Fam117a, Fam151a, Fbxl16, Fhdc1, Ficd, Foxp4, Fzr1, Gadd45g,
Gga1, Gipr, Git1, Glp1r, Gm12397, Gm28042, Gm38356, Gm5069, Gm9964, Gmpr, Gnat1, Gprin1, Gtpbp1, H2ac19, H2bc8, H4c14, H4c17, H4c4, Hcn4, Hnf1a, Hs1bp3, Hs3st6, Igsf9b, Inpp5j, Ins2,
Ints1, Itpkb, Itpr3, Jag2, Junb, Kcnh6, Kcnj11, Khdrbs3, Kif12, Kif19a, Kif1a, Klhdc3, Mafa, Kmt2b, Ky, Lmtk3, Lrfn3, Ltbp3, Mapk8ip1, Mapk8ip3, Mast2, Mbd3, Med12, Mex3b, Mrpl4,
Msh5, Msln, Mtss2, Mypop, Napa, Nck2, Nkx2-2, Nlgn2, Nol3, Nptxr, Nuak1, Olfm4, Pabir1, Pacc1, Pacs1, Pcgf2, Pcnx3, Pdzd4, Pfkfb2, Phf1, Phf12, Pianp, Pigt, Pitpnm3, Pkm,
Pla2g15, Pla2g2f, Plekhn1, Plppr2, Plxnb2, Plxnd1, Polr3c, Ppp1r15a, Prkar1b, Prkcsh, Prl8a1, Prmt1, Prss53, Ptpn23, Rab25, Rab4b, Rabgef1, Rai1, Rbck1, Resp18, Rflna, Rgs20, Rgs4, Rilpl1, Rnf123,
Rogdi, Rps6ka2, Rrp7a, Rtl5, Rtn4rl1, Rundc3a, Scaf1, Scamp5, Scnn1b, Scrt1, Selenom, Sap130, Sfrp5, Sgta, Sh3bp1, Slc14a2, Slc22a17, Slc39a13, Slc66a1, Slc68a1, Slc6a17, Smim22, Smtn, Spire2, Srebf2,
Srrm3, Stard3, Stk32b, Stxbp1, Sv2a, Syngr1, Syp, Tbc1d10a, Tenm2, Tgfbr3l, Thtpa, Tigit, Tmc6, Tmub2, Tom1, Traf7, Trim6, Triobp, Trmt1, Trmt2a, Trpm5, Tsc22d1, Tshz3, Tssc4, Tubb4b,
Tubg1, Ubald1, Ubb-ps, Ube2o, Ucn3, Unc5a, Unkl, Vat1, Vdr, Vps11, Vstm2l, Vwa5b1, Wbp1, Whrn, Wrap73, Xrcc3, Zbtb17, Zdhhc8, Zfp335, Zfp628, Zfp862-ps, Zmiz2, Zswim1, Zswim8, Zxda

Set: Rnaseq Rpl13A-Snoless Wild Islets GSE87354 1
Study: GSE87354
